Organism: Homo sapiens
Source: Harmonizome dataset Tahoe Therapeutics Tahoe 100M Perturbation Atlas
Set type: drug perturbation
Association: gene-drug perturbation associations by differential expression of gene following drug perturbation
Measurement: gene expression by RNA-seq

Increased expression (100):
MT2A HSP90AA1 PLEC HSP90AB1 NDRG1 LOC112694756 GBE1 PLOD2 CD44 SERPINE1 SEPTIN9 HSPA8 EEF2 MYH9 FLNA ENO1 LDHA DCBLD2 COL5A1 MPRIP RPS3 COL6A3 MCL1 ANGPTL4 HIVEP2
KCNMA1 RPL12 HNRNPA2B1 TPI1 RPL37A RPS17 HNRNPH1 MSN RPS12 DST RPS4X ITGA3 IGFBP3 TPM3 VCL UACA SLC6A6 RPL3 PRELID2 RPS19 SRRM2 ENO2 NAV1 AP2M1 EIF4H
GFPT2 RPL23 RPL7 BICD1 ZBTB38 VEGFA DDX5 RACK1 ATXN1 RPS8 RPL9 MAP4K4 ACTN1 RPL31 CAPRIN2 MLPH EGFR PPP1R15A ACTG1 INTS6 B2M TIMP1 NCOR2 NFE2L1 ZMIZ1
MT1E TNS1 HNRNPA1 RPL35A PDLIM4 NALF1 CRIM1 PRRC2A RCOR1 RPL19 PODXL BNIP3 WWOX HMGA2 RPL11 AHNAK HLA-C ANXA2 DSPP BNIP3L GNPDA1 LRRFIP1 VAV2 EEF1G SFPQ

Decreased expression (100):
GAPDH, VIM, HSP90B1, PTMA, ELL2, HSPA5, TRIO, APBB2, CDH13, RLF, FAM13A, FNDC3B, SETD5, TPT1, SIPA1L3, IER3, P4HA1, ZNF292, CLMP, SPAG9, KDM3A, P4HA2, USP3, WSB1, SEC24A,
GNAS, GOLGA4, OGA, SLC25A36, COL6A2, RNMT, NPEPPS, RFX8, RBM39, NAMPT, CXCL8, COL1A1, RAI14, RAB1A, BTG1, LOX, LCORL, ZMYND8, QKI, ARID4B, HELZ, STC1, TM4SF1, CDCP1, RBPJ,
RICTOR, SPARC, NGLY1, CANX, EXT1, RAB7A, LMAN1, DLG1, RNF24, SEC31A, MORF4L2, GLG1, KDM5B, SBF2, RAD21, WASF2, COPB1, INHBA, P4HB, KHDRBS1, KPNB1, S100A10, MMP12, MARCHF6, TMEM165,
WDR45B, RRBP1, IL1RAPL1, TUBB6, TMEM158, WDFY2, PTK2, TBL1XR1, ADM, TMEM263, MIS18BP1, PGK1, RPS24, ANKRD12, NOP58, ANTXR2, TFG, PABPC1, IGF2, MIMS1, HILPDA, CCNI, KCTD9, BTAF1, FUS

Gene list: NVP-BHG712_HOP62
NVP-BHG712 perturbation in HOP62 cell line (Tahoe Therapeutics)
